Set: LUC GALANIN
Species: Homo sapiens
Database: Enrichr library LINCS L1000 Chem Pert Consensus Sigs
Set type: genes differentially expressed after treatment with a drug or compound
Resource: https://maayanlab.cloud/sigcom-lincs/#/Download

Up-regulated or higher (247):
A2M, ACAT2, ADA2, AHCYL1, AK1, ALDH2, ALDH3A1, ALOX5, ANXA10, APOBEC3B, ASCL1, ASGR2, ATP2B4, ATXN10, ATXN7L3B, AZIN1, B4GALT5, BASP1, BCL2L2, BEX4, CA2, CBS, CCDC92, CCNF, CCNJ,
CCP110, CD14, CD36, CD4, CD86, CDC20, CFAP45, CFH, CHCHD2, CHL1, CHN1, CHST2, CIRBP, CITED2, CLIP2, CNPY3, COG2, COL1A2, COL6A3, COMT, CREB3L1, CST3, CSTA, CTSH, CTTN,
CUEDC1, CX3CR1, CXCL10, CXCL12, CXCL13, CXCL8, CYB5R1, CYBB, CYP2E1, DDX42, DENND2D, DKK1, DLC1, DMXL2, DNAJA3, DSE, DUS1L, EFHC2, EGFL6, EIF5A, ELF3, EMX2, ENAH, ENPP2, ENTPD1,
EPHX1, ERBIN, EREG, F3, FADS1, FAM20B, FCER1G, FCN1, FEZ1, FGFR3, FOXG1, FOXJ1, FPR1, FUCA1, GALC, GCLM, GFRA1, GMPR, GPX2, GPX4, GRB7, HACD3, HERC6, HEY1, HLA-DOB,
HMGCS1, HNRNPDL, HOXB2, HS3ST1, HSDL2, HSPA2, HSPB8, ID4, IFI44L, IFIT1, IGF2BP3, IKBKE, IL1RN, IPO9, ISG15, KAT6A, KAZN, KCTD12, KDELR3, KLK10, KLK11, KRT13, KRT19, KRT23, LAP3,
LARP6, LCN2, LMNB1, LMO4, LONP2, LRRC23, LTBP1, LTF, LYST, MAFB, MAMLD1, MBNL2, MDK, MED28, MET, MFAP3L, MID1IP1, MLF1, MLPH, MNAT1, MPC1, MSMB, MX1, MYH10, MYRF,
NACC2, NID1, NPRL2, NQO1, NSFL1C, NXN, OXA1L, OXTR, PCOLCE, PEA15, PEG3, PER3, PF4, PFN2, PHB2, PIR, PKIG, PLBD1, PLEK, PLK2, PLLP, PLOD2, PLPP2, PLXNA1, PNN,
PNOC, PPIF, PPOX, PPP1R3C, PRKACA, PRR15L, PSG5, PSRC1, PTGES, PTPN3, PZP, RBP1, RFC2, RHOBTB3, RPL39L, RUFY3, S100A12, SCGB1A1, SCGB2A1, SELL, SERPINB2, SERPINF1, SKP2, SLC20A2, SLC2A10,
SMARCA1, SMARCD3, SNAI2, SNAP29, SNX5, SORT1, SPAG4, SPEN, SPON2, SRC, STXBP6, STYXL1, TACSTD2, TBC1D9, TBX2, TCTN1, TDO2, TIMM9, TIMP1, TNC, TNFAIP2, TNFSF10, TNFSF4, TNIK, TPD52L1,
TPPP3, TRIB2, TRIM44, TSPYL5, TUG1, TWIST1, TYMP, UCHL1, UGCG, UPK1B, VCAM1, VPS35, VWA1, WFDC2, WNT5A, WNT5B, WTAP, XCL1, YKT6, ZBTB18, ZFP36L1, ZIC1

Down-regulated or lower (246):
ITGAV, PDE4D, MT1F, FBXO21, PDE3B, ERG, ABCC3, TRH, SERPINB6, TIMP4, VDAC1, EFNA1, ZMIZ1, NCK1, KCNAB1, EDEM1, LITAF, LEPROTL1, PSMB9, PKIA, COMP, HSD17B11, HMGB3, KRT14, CXCL14,
ENPP1, MMD, LPL, MGP, LRRC15, ISG20, EPHA3, DSP, ZG16, SSR4, ACAA2, SLC5A6, SVIL, DAXX, DHRS11, PSIP1, COL4A6, RGS13, CIAPIN1, SEMA3A, NDRG1, UFM1, UBE2S, PMEPA1, FABP4,
XPO7, ACOT7, FBLN1, PCSK5, CSGALNACT1, CRIPT, GAS1, DDAH2, PDE2A, SLC39A6, NUSAP1, LPCAT1, SLC25A44, ID1, SLC2A5, KCNJ16, TMEM135, CD55, AOC3, C1QTNF3, CREG1, NEDD9, TAGLN, TRIM36, PRSS3,
SYBU, MCOLN1, VAT1, CHRDL1, PLPP1, PLAT, KHDRBS3, CYTL1, CEBPZ, KLHL23, CA4, ANKRD10, ASPN, CLDN8, KDM5D, HOPX, FCGBP, GPM6A, RPS4Y1, SI, ASS1, ZBTB16, CD58, CORO1A, PCCB,
CNOT4, PPP1R16B, RAB21, DYNLRB1, F2R, NR3C1, ABCB1, CXADR, ALDH3A2, MRPL17, LRRN3, TUT7, BPHL, PIN1, DERA, LGALS4, HACD2, NELL2, AKR1C3, YBX3, PFKP, NNMT, CEACAM7, PCK1, ELN,
F2RL1, CFTR, MT1E, VAMP8, ANOS1, PDCD4, FERMT1, TSHR, GPX3, SORL1, CKS2, NAT1, HPRT1, PIPOX, RGS5, RRM2, CD9, MT1G, CDC42EP3, TM4SF1, CRIP2, THBS4, FBLN5, MMP16, MT1HL1,
L1TD1, EGR1, FKBP5, PTGER4, FABP1, RCAN1, GSPT2, ARPC1B, MT2A, SORBS1, PSMB3, PPP2R2B, AGPAT5, EGR2, GRHPR, GPA33, MAP7, PSMB8, CES2, CLEC3B, MFAP5, DPYSL3, NSDHL, SETMAR, CCN2,
PTTG1, UBR7, TRIM2, IL13RA2, MALL, DEGS1, ACTA2, GADD45A, ID3, AKR7A2, NRN1, AOPEP, VPS4B, ISCA1, DNAJC12, TPO, LMO3, SLC3A1, MAOA, CDHR1, SFRP1, OLFM4, SLC39A14, NFIL3, TSPAN13,
ITGA6, RBM34, PODXL, NBEA, MAF, SERPINE2, ACTC1, SQOR, ELMO1, ADIRF, LOX, BRINP3, TRIM14, SLC1A1, S100A10, CRYBG1, CD69, SLC26A3, DKK2, COL14A1, BMP4, CALB1, CYP27B1, EIF1AY, SYT1,
BEX1, PLA2G2A, MT1H, PTN, ATP1B3, PSMD10, LIN28A, TFF1, MXRA7, DEPTOR, LPIN2, CNDP2, LIPG, ZNF302, PROCR, TEK, APOD, MT1X, SCG3, CHGB, TPM2
